# Genes Changed In Nicotinamide Treated STHdhQ111 Vs Control GSE129143

Organism: Mus musculus
Source: Enrichr library HDSigDB Mouse 2021
Set type: gene signatures collected for Huntington's disease research
Resource: https://www.hdinhd.org/

Genes (990):
Aak1, Aar2, Abca2, Abca3, Abca5, Abcb7, Abcc5, Abhd2, Abhd5, Abl2, Acaca, Aco1, Adam10, Adam17, Adcy3, Adcy9, Add1, Add3, Adnp2, Afdn, Aff1, Aff4, Agl, Ago1, Ago2,
Agps, Ahctf1, Ahi1, Ahnak, Akap11, Akap12, Akr1b7, Akt3, Aldh3a2, Alg10, Alms1, Als2, Amotl1, Anapc1, Anapc13, Ankhd1, Ankib1, Ankrd17, Ankrd26, Ankrd44, Ankrd52, Anln, Ano6, Antxr2, Ap1b1,
Ap2a2, Ap2b1, Ap4e1, Apc, Aph1b, Aplp2, Apod, Appl1, Aqr, Arfgef1, Arfgef2, Arhgap12, Arhgap21, Arhgap31, Arhgap35, Arhgap5, Arhgef11, Arhgef12, Arhgef17, Arhgef5, Arid1b, Arid2, Arih1, Arl3, Arnt,
Arrb1, Arsb, Ash1l, Asxl2, Atad2, Atg2b, Atl3, Atm, Atp10d, Atp11a, Atp13a3, Atp2a2, Atp2b1, Atp6v0a2, Atp6v1a, Atp6v1f, Atp7a, Atp9b, Atrn, Atrnl1, Atxn1l, Avl9, Azin1, B2m, B4galt6,
Bace1, Bach1, Bahcc1, Banf1, Baz1b, Baz2a, Bbs9, Bbx, Bcl2l13, Bcor, Bcorl1, Bcr, Bdp1, Birc6, Bmpr2, Bnip1, Bpnt2, Bptf, Brix1, Btbd7, Btg1, C1galt1, C2cd3, Cab39, Cacul1,
Camsap1, Camsap2, Cand1, Caprin1, Casp8ap2, Cavin3, Cbr1, Cbx5, Ccdc186, Ccdc93, Ccne2, Ccny, Cd80, Cdan1, Cdc26, Cdc42bpa, Cdc50a, Cdk12, Cdk13, Cdk4, Cdkl2, Cdon, Cdpf1, Cds2, Cdyl,
Celf1, Cemip2, Cenpt, Cep104, Cep128, Cep170, Cep350, Cerk, Cert1, Cgnl1, Chd1, Chd4, Chd8, Chd9, Chm, Chml, Chmp4c, Chp1, Ckap5, Clasp1, Clcn3, Clcn5, Clec16a, Clint1, Clock,
Cltc, Cmc1, Cmtm4, Cnot1, Cnpy4, Coa5, Commd6, Copa, Cpd, Cplane1, Cpne3, Cpsf6, Crip2, Crk, Crkl, Crot, Crybg3, Csnk1e, Cst3, Cstf2, Ctdnep1, Ctdsp2, Ctdspl2, Ctr9, Ctu2,
Cul4b, Cul5, Cutc, Cyfip1, Cyth3, Dag1, Dap, Dcaf1, Dcaf7, Dcbld2, Dcps, Ddb1, Ddhd2, Ddi2, Ddr2, Ddx6, Dennd4a, Dennd4c, Dennd5a, Dennd5b, Depdc5, Dgkd, Dhx9, Dicer1, Dip2a,
Dip2b, Dip2c, Dlg5, Dmxl1, Dnajc13, Dnajc17, Dnajc5, Dnajc7, Dnmt1, Dock1, Dock5, Dock7, Dock9, Dop1a, Dpm1, Dpm2, Dpp8, Dpy19l4, Drg2, Dsp, Dst, Dstyk, Dtd2, Dusp11, Dync1h1,
Dynlrb1, Dysf, Eaf1, Eci1, Ecpas, Edem1, Edem3, Eea1, Eef1akmt4, Efemp2, Efr3a, Eftud2, Eif2ak3, Eif3g, Eif4b, Eif4ebp2, Eif4g2, Elf4, Elmod2, Elob, Elp1, Emg1, Emp3, Enkd1, Eno3,
Eola1, Ep300, Ep400, Epb41, Epg5, Epn2, Erc1, Ercc6l2, Ergic3, Eri1, Erlin2, Esco1, Espl1, Esyt2, Ets1, Etv3, Exoc2, Exoc6b, F8, Fam120a, Fam120c, Fam168b, Fam171b, Fam20b, Fam91a1,
Fancd2, Fancm, Farp2, Fasn, Faxc, Fbn1, Fbxo10, Fbxo38, Fbxw11, Fem1b, Fermt2, Fkbp11, Fkbp15, Flna, Flnb, Flnc, Fndc3b, Fnip1, Fosl1, Frs2, Fryl, Fubp3, Fxyd5, Fzd5, Fzd6,
Gabpa, Gabpb2, Gak, Galc, Galnt1, Gapvd1, Gar1, Garre1, Gas2l3, Gbe1, Gbf1, Gcc1, Gem, Gfpt1, Glce, Glg1, Gls, Glt8d2, Glyr1, Gnl3l, Gnpat, Golga3, Gosr1, Gpalpp1, Gpam,
Gpd1l, Gpx1, Gsdme, Gsk3b, Gtf3a, Gtf3c3, Gtf3c4, Gxylt1, Haus6, Hcfc1, Hdac6, Hdlbp, Heatr5a, Heatr5b, Hectd1, Hectd4, Herc1, Herc2, Hif1an, Higd2a, Hip1, Hipk1, Hipk2, Hipk3, Hivep1,
Hmbox1, Hmga1, Hmgn3, Hnrnpa1, Hnrnpa3, Hoxb8, Hs2st1, Hsd17b10, Hspa13, Htt, Huwe1, Ibtk, Icmt, Ifnar2, Ift22, Igf2r, Igfbp7, Il1rap, Il1rn, Ino80b, Ino80d, Inppl1, Insig2, Insr, Ints3,
Ipo9, Iqgap1, Iqgap3, Irgq, Irs1, Itch, Itfg1, Itga3, Itga6, Itgb1, Itm2b, Itpr3, Itpripl2, Itsn1, Itsn2, Jade1, Jak2, Jmjd1c, Jmy, Josd2, Kank1, Kat2b, Kat6a, Kat8, Kctd20,
Kctd5, Kdm2a, Kdm3b, Kdm5a, Kdm5c, Kidins220, Kif11, Kif13a, Kif13b, Kif14, Kif16b, Kif1b, Kif24, Kif3b, Kif3c, Kif5b, Klhdc10, Klhl11, Klhl20, Klhl9, Knl1, Kntc1, Kpna1, Kpna6, Kpnb1,
Krtcap2, Lamc1, Larp4, Lcor, Ldhb, Lig3, Limd1, Lin54, Lmbrd2, Lmo4, Lmtk2, Loxl4, Lpgat1, Lpin2, Lrba, Lrig2, Lrp1, Lrp12, Lrrk2, Lsm7, Ltn1, Luc7l3, Luzp1, Ly75, Lyst,
Macf1, Macroh2a2, Malat1, Man1a2, Man1b1, Manba, Map1a, Map3k1, Map3k2, Map3k3, Map3k7, Mapk14, Marchf6, Mast2, Mbnl3, Mbtps1, Mcm2, Mcm9, Me2, Mecp2, Med10, Med13, Med13l, Med14, Mfap3,
Mfap5, Mideas, Mier1, Mims1, Mindy2, Mmp19, Mob1a, Mon2, Mpdz, Mphosph8, Mrpl24, Mrpl27, Mrpl36, Mrpl38, Mrpl53, Mrpl54, Mrps15, Mrps6, Mrtfb, Msl3, Mtcl2, Mterf4, Mtmr1, Mtmr12, Mtmr2,
Mtmr3, Mtmr4, Mtmr6, Mtmr9, Mtor, Mtr, Myh10, Myo18a, Myo1c, Myo5a, Myo6, Myo9b, Myof, Naca, Nat9, Nbas, Nbea, Ncapd2, Ncapd3, Ncapg2, Nckap1, Ncoa1, Ncoa2, Ncoa3, Ncoa6,
Ncor1, Ndst1, Ndufa1, Nedd1, Nek1, Nek7, Nek9, Nemp1, Nenf, Neo1, Nf1, Nf2, Nfrkb, Nfu1, Nhlrc2, Nin, Nipbl, Nol12, Notch2, Npat, Npdc1, Nphp1, Nploc4, Nr2c2, Nsd1,
Nsd2, Nsd3, Nsrp1, Nsun5, Nt5dc3, Nthl1, Nudt8, Nudt9, Nup153, Nup160, Nup205, Nup98, Nynrin, Oga, Ogfod1, Opa1, Osbpl11, Osbpl8, Osr1, Otud4, Otud7b, Ovca2, Oxsm, Oxsr1, Pacs2,
Pafah1b1, Paip2b, Pak1ip1, Pak2, Pank3, Pard3, Pard3b, Parg, Parva, Patj, Pbrm1, Pcdhgc3, Pcdhgc4, Pcm1, Pcnt, Pcolce, Pcyox1, Pcyt1a, Pdcd6ip, Pdgfa, Pdlim7, Pdpk1, Pdpr, Pdrg1, Pds5a,
Pds5b, Pdzd8, Peak1, Pfdn2, Pggt1b, Phc3, Phf3, Phf8, Phkb, Phpt1, Pi4ka, Pigq, Pik3c2a, Pik3c3, Pik3ca, Pik3cb, Pip4k2b, Pitpnb, Pkd1, Pkn2, Pkp4, Plaat3, Plagl2, Pld1, Plekha8,
Plekhg3, Plscr3, Plxna2, Plxnb2, Pofut1, Pola1, Pole, Polr2a, Polr2d, Polr2f, Polr3b, Pou2f1, Ppfia1, Ppip5k1, Ppm1l, Ppp4r1, Ppp6r3, Pptc7, Prkaa1, Prkacb, Prkd3, Prmt1, Prpf4, Prpf8, Prr13,
Prr14l, Prrc2b, Prrg2, Prrg4, Psmc3ip, Psmd2, Psme4, Ptbp3, Ptgfrn, Ptk2, Ptp4a3, Ptpn11, Ptpn21, Ptpn3, Ptprf, Pum2, Pygb, Qser1, Rab11fip3, Rab24, Rab31, Rab3gap1, Rab3gap2, Rab43, Rab5b,
Rabgap1, Rad54l2, Ralgapa2, Ralgapb, Ramp3, Ranbp17, Ranbp2, Rap1gds1, Rapgef1, Rapgef6, Rasal2, Rbl1, Rbm15b, Rbm41, Rbsn, Rc3h1, Rcan3, Rcn3, Rcor1, Reep3, Rexo2, Rfc1, Ric1, Rif1, Rilpl1,
Rlf, Rock2, Rp2, Rpa1, Rpgrip1l, Rpl10a, Rpl36, Rpl37rt, Rprd2, Rps13, Rps19bp1, Rps28, Rps6ka2, Rps6ka3, Rptor, Rreb1, Rsl24d1, Rubcn, Rusc1, Sacm1l, Sacs, Samd8, Sbds, Sbf1, Sbf2,
Sbno1, Scaf8, Scaper, Scyl2, Sdf2l1, Sec16a, Secisbp2l, Sel1l, Selenom, Selenow, Senp1, Septin8, Serac1, Serinc5, Setd7, Setx, Sfmbt1, Sft2d2, Sgf29, Sgpl1, Sh3pxd2a, Sh3rf1, Shtn1, Siva1, Slain2,
Slc12a6, Slc25a28, Slc25a46, Slc30a4, Slc33a2, Slc35g1, Slc36a4, Slc39a9, Slc41a2, Slc50a1, Slc60a1, Slc71a2, Slc9a6, Slf2, Slk, Slx4, Smad4, Smarcc1, Smchd1, Smcr8, Snrnp200, Snx15, Snx19, Snx27, Snx30,
Socs4, Socs7, Sorbs1, Sos2, Spag9, Specc1, Specc1l, Spen, Spg11, Spidr, Spint2, Sptan1, Sptbn1, Sra1, Srcap, Srsf4, St3gal6, St7l, Stag1, Stag2, Stambpl1, Stard4, Stat6, Stim1, Stk24,
Ston1, Strn, Stx17, Sun1, Suz12, Svbp, Syne1, Syne2, Syne3, Synj1, Synrg, Tada2b, Taf1, Taf2, Tagln2, Tanc1, Taok1, Tap1, Tbc1d1, Tbc1d14, Tbc1d15, Tbc1d20, Tbc1d8b, Tbc1d9, Tbcd,
Tcf24, Tep1, Tet3, Tfdp2, Tgfbrap1, Tiam1, Ticrr, Tigar, Timmdc1, Tjp1, Tlk1, Tln1, Tlr4, Tmbim4, Tmed1, Tmed8, Tmem127, Tmem131, Tmem158, Tmem245, Tmppe, Tnfrsf11a, Tnks, Tnks2, Tnpo1,
Tnrc6b, Tnrc6c, Tns3, Topbp1, Tox4, Tpm1, Tpp2, Trappc10, Trappc11, Trappc8, Trim37, Trip12, Trpc4ap, Trpm7, Trrap, Tsc1, Tsfm, Tstd2, Ttbk2, Ttf2, Tubgcp5, Tubgcp6, Tut4, Twist1, Txndc16,
Uba1, Uba2, Uba52, Ubap2l, Ube3a, Ube3b, Ube3c, Ube4b, Ubl5, Ubn1, Ubqln1, Ubr1, Ubr4, Ubr5, Ubr7, Ubxn2a, Uevld, Uggt1, Uggt2, Uhmk1, Ulk2, Usf3, Uso1, Usp24, Usp31,
Usp32, Usp34, Usp38, Usp45, Usp54, Usp6nl, Usp9x, Utp23, Utrn, Vamp5, Vcpip1, Vim, Virma, Vkorc1, Vkorc1l1, Vps13b, Vps13c, Vps13d, Vps35, Vps41, Vps8, Vwa8, Washc4, Washc5, Wdfy3,
Wdr33, Wdr47, Wdr48, Wdr62, Wdr7, Wdr81, Wnk1, Wwp1, Xpnpep3, Xpo1, Xpo5, Xpo7, Xpr1, Xrn1, Xrn2, Ythdc2, Zbed4, Zbtb33, Zbtb6, Zc3h11a, Zc3h12c, Zc3h7b, Zc3hav1l, Zcchc10, Zcchc14,
Zdhhc2, Zdhhc21, Zdhhc5, Zfp91, Zfp957, Zfpl1, Zfyve16, Zfyve19, Zhx1, Zhx3, Zik1, Zmym4, Zxdc, Zyg11b, Zzef1

Study: GSE129143
